Organism: Homo sapiens
Source: Enrichr library Kinase Perturbations from GEO
Set type: genes differentially expressed after knockdown, knockout, mutation or overexpression of the named gene
Resource: http://www.ncbi.nlm.nih.gov/geo/

Up-regulated or higher (300):
BTK, DGCR2, CRIP3, EIF2D, LINC00342, LOC101928449, LOC101929210, PCDH1, SLC46A3, LIPA, FCGRT, ZNF639, MYCN, SNRNP70, SIPA1, TCF19, ABCA7, UBBP2, ABTB1, GRB10, CAPSL, SLC25A45, PABPC1L, TM4SF20, WFDC1,
ATP1B2, PRPF3, SPATA6L, ANKRD20A11P, CLNK, TMEM63B, SLC26A6, PYHIN1, POLA1, TDRP, ARHGAP15, LRATD1, TCIRG1, SCARA5, MEIS2, ATOH8, RDH5, LOC101927468, LOC286382, QRSL1, CALHM4, SUGT1P1, BDH1, CYP2A7, CDK5RAP2,
NACC1, PJVK, GPR37, CARM1, GH1, CGGBP1, TGFBRAP1, SHOX2, EIF3L, FABP4, LOC100506258, GNLY, HYAL4, RPS6KA5, LOC728613, RNASEH2B, DONSON, APOBEC1, CYP1A2, SPON2, ZBTB40, CDK10, CHN2, SARAF, LIN7B,
ZNF674-AS1, CYP2J2, TRABD2A, NMRAL1, NTSR2, MUCL3, UBL7-DT, MESP1, OR2F1, LRRC14, TTLL11, RRN3P3, BCL2L10, EVL, FBXL17, DDX49, TRAPPC9, PURG, LDLRAP1, NTM, DKFZP586I1420, TBXA2R, KCNC1, DPEP2, DEFB119,
TRBV7-3, COQ3, GLI1, WFDC5, LINC00528, LOC100130987, MVB12A, PIP5K1C, H3-4, PMCHL1, PCDHB12, SH3BGRL2, VAV1, IGHM, MRNIP, DOCK10, MRPS15, LOXHD1, LOC147004, FER1L5, AXIN1, GARIN1B, C1ORF134, CDCA7L, ATP13A1,
ACSS2, RHOXF1, SLC38A7, GLIS3-AS1, ITGA8, LOC100132884, WDR45, CIZ1, ALKBH6, KAT2A, D2HGDH, KIZ, HAUS4, FLJ32255, QRICH1, LOC400622, OR7A17, MCM9, ZNF575, TMEM94, C1orf122, VSIG1, ANKRD36, RPL34, LOC101927196,
SLC25A28, DNAJC12, LOC339988, PHKA2, CMAHP, RPL7, PRDM12, IL11RA, ZNF793, LOC93463, RSRP1, PLD3, CNGB1, TP53TG1, INSL4, FIRRM, MINK1, HPGD, SMIM8, PNN, IFT27, SSH3, LENG8, CIRSR, LOC339260,
SLC9A1, PAXIP1-AS2, ATAD5, RBBP6, RSPH9, HOXB7, CLSTN3, BLM, UBTF, TFAP2E, PPIL2, THOP1, FOXP1, NAA60, SND1, TESK1, PRKCB, TBX3, CHEK1, AHCY, NUBP2, MAP3K11, KCTD14, CD99P1, CPED1,
CHTF18, ACRV1, CREB5, NEIL3, COMMD4, SECTM1, PET117, PCOLCE, CHRDL1, E2F5, MGME1, SNHG29, KLRF1, CUTA, MZB1, SYK, CACTIN, CMBL, CYP4V2, AVL9, CNOT3, GRP, MTSS2, YPEL3, P4HTM,
MLC1, FLT3LG, N4BP2L2-IT2, POMT1, IFNA16, C11orf24, BICD2, MPV17, VPS39, RBCK1, NOSIP, KCNF1, CREB3L4, IDH2, MRPL1, CALCOCO1, MS4A14, ATG9A, OCIAD2, KLRD1, CYP4A22, MYH13, LRP8, NUDCD2, PKHD1,
PSMD6-AS2, CMC4, MORC2-AS1, LY6G5C, LINC00879, TXNDC11, HYPK, PCNT, H2BC9, THEM4, NATD1, LOC283482, PRSS54, CDK5RAP3, TFAP2C, AHDC1, OSBPL7, FOXE3, ZNF346, FHIP1A, IFT20, CLEC3B, OSER1-DT, SGSM3, KLHDC8B,
LIG1, LINC01119, EFL1, NSUN5, ATP6V1E2, ANO1, BEND4, IGBP1, SLC8A2, PAXIP1-DT, EFCAB11, KLF16, PLCG1-AS1, ERCC5, CSN3, LOC100506406, ADGRG7, TAF1, REX1BD, NME5, FAM117A, SOST, EPB41L4B, KRT35, UBL7

Down-regulated or lower (300):
ABHD2, ACP3, ACSL1, ACVR2A, ADGRF1, AGPAT4, AKT3, ANXA2, AOC4P, AP2M1, APH1A, APOBEC3B, ARHGEF7, ARPC1A, ARPP19, ARSB, ASB4, ATG13, ATG4A, ATP6AP2, ATP6V0A2, ATP6V0D1, ATP6V1E1, ATP7A, BARX2,
BCAS2, BCL2L11, BLVRA, BMS1P1, C12orf56, C19orf81, C20orf144, CAB39, CAMKK1, CAMKK2, CAPZA2, CASC16, CAST, CBFB, CBR3, CC2D1B, CCDC9, CCNYL1, CDH3, CDK2AP1, CDS2, CELF5, CENPL, CHORDC1, CHPF2,
CLIP1-AS1, CNDP1, CNN1, CNTN6, COLGALT2, COPS4, CREB3L3, CWC25, CYB561D1, DCXR, DEDD, DHX33, DLL3, DLST, DLX4, DNAH12, DNLZ, DPP10-AS1, ECI1, EIF4E, ENSA, ENY2, ESYT2, EYA3, FAM199X,
FEM1A, FOXJ3, FTH1, FUT3, GABARAPL1, GALNT16, GALNT18, GBF1, GDF11, GLYAT, GLYR1, GNB1, GNRHR2, GTF2B, H6PD, HAND2-AS1, HAP1, HBQ1, HERC3, HLA-B, HLCS, HYCC1, HYDIN2, IFI27, IFITM10,
IL33R, INHA, INHBC, INO80D, INTS14, INTS15, IQCF2, ISG15, ITPKC, ITSN1, JADE3, JMJD6, KCNIP4, KCTD20, KIAA0894, KIAA1652, KIR2DS4, KLHL27, KREMEN1, KRT17, KRT74, LAMTOR5, LCLAT1, LINC00673, LOC100190986,
LOC100289333, LOC100505918, LOC101927797, LOC101928306, LOC553137, LOC728099, LSM2, LYPLA2, MAML3, MAN2C1, MCL1, MCUR1, METRNL, METTL16, MFSD11, MICOS13, MIR23AHG, MIR663AHG, MKNK1-AS1, MMP11, MPV17L, MREG, MT-CO1, MTMR12, MYCT1,
MYDGF, MYOD1, NANOS2, NAP1L4, NBPF11, NCAPH2, NCOA4, NCS1, NDUFA3, NDUFA6, NDUFB2, NFYC, NIPA2, NKX3-1, NMUR2, NOL10, NOLC1, NONO, NOTCH4, NPBWR1, NRP2, NSMCE2, NUDT16L1, OGDH, OR2K2,
OR3A3, OR6W1P, OSER1, OSTF1, PAK2, PAQR4, PARVA, PATL1, PAXBP1, PDE8A, PDLIM7, PDRG1, PFDN2, PHF5A, PHF6, PIGT, PIK3R4, PIP4K2A, PJA2, PLEKHM2, PLPP2, PNMA8B, PNPLA4, POC5, POGK,
POLR3D, POP4, PPAN, PPP1CA, PPP2R2C, PRKAG1, PRKDC, PRPF6, PSMB3, PSMC1, PSMD1, PUF60, PVRIG, R3HCC1, RAB4A, RAB8A, RAB8B, RALGAPA1, RAP2A, RHBDD2, RHEB, RHO, RIMS4, RORA, RPS12,
RPS2, RPS6KB2, RTF1, RWDD1, S1PR4, SBSPON, SCARB2, SCNN1B, SEPSECS, SEPTIN11, SEPTIN2, SERPINE1, SHISA9, SIKE1, SLAMF6, SLC20A2, SLC25A46, SLC2A1, SMUG1, SMURF1, SNHG15, SNRNP40, SNTA1, SNTB2, SNX1,
SNX13, SPAG7, SPIRE1, SREBF2, SRF, ST6GAL1, TAOK2, TAP2, TAS2R50, TBC1D10A, TBX19, TIMM9, TM9SF4, TMED9, TMEM160, TMEM50A, TMPRSS3, TMX2, TNFRSF13C, TNKS2, TRIM23, TTLL12, UBE2J2, UBOX5, USP2,
USP39, USP49, VAMP8, WAPL, WDR47, WTAP, XPO7, XRCC3, XRCC6, YJU2, YKT6, ZBTB10, ZBTB39, ZMAT2, ZNF10, ZNF18, ZNF276, ZNF280C, ZNF41, ZNF460, ZNF461, ZNF549, ZNF551, ZNF697, ZNF93

Gene set: CDK9_druginhibition_183_GSE48258
Study: GSE48258
